Set: Artemether
Species: Homo sapiens
Database: Enrichr library LINCS L1000 Chem Pert Consensus Sigs
Set type: genes differentially expressed after treatment with a drug or compound
Resource: https://maayanlab.cloud/sigcom-lincs/#/Download

Up-regulated or higher (240):
ABCA8, ABCC5, ACTR2, ADAM10, ADH1C, ADM, AEBP1, AKR1B1, AKT3, ALCAM, ALG13, ANPEP, AOC1, AP1M2, ARMCX1, ARMCX2, ARNT2, ARPP21, ASAP2, ATF1, ATP8A1, BASP1, BEX1, BEX4, CA2,
CAMK2N1, CAPN2, CCNB1, CD36, CDC20, CDC50A, CEACAM6, CEBPZ, CENPE, CHFR, CHGB, CHORDC1, CHST15, CKS2, CLC, CLDN7, COTL1, DAPK1, DCTD, DDX17, DDX3X, DDX42, DENND1B, DICER1, DKK1,
DLGAP5, DLK1, DNTT, DOCK10, DPP4, DPYD, DTX4, EFEMP1, ELMO1, ELP1, ENTPD4, EPB41L4B, EPHX2, ERBIN, EVI2A, EXT1, FAM171A1, FBP1, FBXL12, FBXL14, FBXL5, FNBP1, FNBP1L, FNDC3B, FRZB,
FUT8, G3BP1, GABBR1, GALC, GALNT12, GALNT3, GALNT7, GCG, GCH1, GFPT2, GLS, GNAQ, GOLGA8H, GPRASP1, GREB1, GRK5, GSPT2, GSTA1, GULP1, HACD2, HNRNPH3, HSD17B6, HSPA2, HSPH1, HTATIP2,
IFI16, INA, ISL1, ITFG1, ITGAM, JCHAIN, KBTBD11, KCNN2, KCNS3, KIF2A, LAT2, LCP1, LDHB, LEFTY1, LPCAT1, LRRC8D, LUC7L3, LUM, LYN, MAP3K5, MARCKS, MBOAT7, MDFIC, MGAT2, MME,
MXRA7, MYBL1, NAP1L3, NAV2, NELL2, NETO2, NID1, NID2, NLGN4X, NLRP2, NR3C1, NRP1, NTS, NXF3, OLFML3, PAFAH1B1, PAPOLA, PCCA, PDE10A, PDE8B, PDGFD, PDGFRA, PEG10, PEG3, PENK,
PFKM, PHACTR2, PIGK, PIK3C3, PLAAT3, PLAUR, PLEKHA5, PLIN2, PLOD2, PLSCR4, PNKP, PNMA2, PNMA8A, POSTN, PPBP, PPP2CB, PRAME, PRKCA, PROM1, PTGER4, PTPRD, RAB2A, RAB8A, RASSF2, RBM34,
RCBTB2, RCN1, RECK, REG1A, REG3A, RGS4, RIMS3, RNASE2, RNF138, RRAS2, RRS1, RUFY3, RYR1, SCG2, SCG5, SENP6, SERPINB2, SGK1, SLC16A1, SLC25A13, SLC25A24, SLC26A2, SLC2A5, SLC37A1, SLC4A4,
SLC7A7, SMC6, SNAI2, SORBS2, SPATA20, SPOCK1, SST, ST3GAL5, STK26, STX3, SUCLG2, TARP, TAX1BP3, TBL1X, TCEAL2, TCTA, TFF1, TLE4, TLR4, TMEM158, TMSB15A, TOB1, TPD52L1, TPST2, TRA2B,
TRIM36, TSPYL5, TUBGCP3, U2AF1, UGT2B17, VCAN, VCPKMT, VNN1, WASHC4, WEE1, ZDHHC11, ZEB2, ZFR, ZNF146, ZNF331

Down-regulated or lower (244):
IDH2, DSP, MREG, KLK11, TMEM134, SPRR1A, SQLE, NXN, LPL, CRYBG1, JUP, SCNN1A, EEF1D, PPIF, TBC1D8, ATOX1, CLEC3B, ALG5, EIF6, TACC2, SEC14L2, CHL1, MXD4, PSMB5, TSPAN3,
MRPS7, MCAM, CYP4B1, S100A8, S100A2, KRT17, AQP3, SFN, ACKR1, LAMB3, CCL21, PWP1, KRT6B, PPL, DEFB1, SERPINB3, CSTA, CROT, MCOLN1, SEMA3F, PRDX2, FABP7, VEGFB, LY6D, S100A9,
HILPDA, HEY1, CXCL14, MEOX1, KRT14, SPINK5, SLURP1, IRF6, DSC3, INHBB, TGFBI, VWF, TNFSF10, SCD, EFNA1, CCL20, SPARCL1, TFPI, CRK, BBOX1, CXADR, KRT15, HSD17B7, GSS, DIO2,
STK17A, CST6, TFRC, SFTPA2, SLC2A4RG, CCND2, SLC17A7, SOX9, CCL19, FOXG1, FABP5, DDX3Y, PLIN3, HP, CTDSPL, F2R, CHRDL1, SYNM, RHCG, TRIM29, PALMD, ZMYND8, KRT2, NR2F1, RAMP1,
BPGM, GSTM3, IARS2, ZKSCAN1, KDM5D, SCGB2A2, KYNU, NFIB, ETV4, HOPX, COL17A1, IGLL1, LRIG1, SEMA3A, OSMR, SERPINB5, CCDC69, IFI44L, DES, FASN, TIMP3, PI3, PON2, GLTP, EMP2,
LYPD1, ACAT2, CPNE1, NUP85, SELENOP, ZBTB16, GSTK1, GTF3A, VAMP5, SCEL, BAG1, COL4A2, DHCR7, RPS4Y1, HPCAL1, FADS2, KRT5, PDLIM4, AKR1C1, EPHX1, CDH6, TM4SF1, SCGB1D2, SPRY4, ERGIC3,
GLUL, S100A7, CDK5RAP1, FOXC1, GPC3, LAP3, GORASP2, EIF1AY, GM2A, AKR1C2, BUD23, DNPEP, PEBP1, SRR, NYNRIN, FAM162A, SPRR1B, FABP4, IDI1, ADK, NUPR1, CYP1A1, KDM5A, ACAA1, SFTPB,
PKP1, SPRY1, PIP, CLDN5, CLCA2, TECR, EXOSC7, PECR, RPA3, MNAT1, IGHMBP2, ACD, CCL18, SRPX, AKR1C3, DEPP1, AQP1, DHCR24, NPEPL1, SLPI, RRP12, STUB1, DSG1, ITM2A, A2M,
EIF5A, NUBPL, ADH5, FDPS, CRCT1, SYNGR2, SHC1, SKP1, KLK7, RFNG, TSPAN5, GAS6, MSMO1, SOWAHC, HSD11B1, NME4, SCGB1A1, FBXW7, AZGP1, ENSA, LIAS, PERP, COMT, CLU, CRIP2,
CRNN, STN1, KRT1, NSDHL, CETN2, TNK2, KRT6A, BPHL, SCAND1, SPRR2B, CD59, ST6GAL1, APOD, IGF1, CUEDC2, HMG20B, MMP10, CYTL1, HACD3
